Organism: Homo sapiens
Source: Harmonizome dataset Carcinogenome Chemical Perturbation Carcinogenicity Signatures
Set type: small molecule perturbation
Association: gene-small molecule perturbation associations by differential expression of gene following small molecule perturbation
Measurement: gene expression by L1000 assay

Increased expression (4):
KLHL21 MAPKAPK2 EXOSC4 ADO

Decreased expression (2):
PSMD10 CXADR

Gene set: CRCGN015_HEPG2_48H:B23
5-(4-{2-[methyl(2-pyridinyl)amino]ethoxy}benzyl)-1,3-thiazolidine-2,4-dione 34.95 um perturbation at 48 h in HEPG2 (Carcinogenome)
